Organism: Homo sapiens
Source: Enrichr library Disease Perturbations from GEO
Set type: genes differentially expressed in disease samples or models against controls
Resource: http://www.ncbi.nlm.nih.gov/geo/

Up-regulated or higher (302):
TNC, RPL19, OFD1, RPS19, CD163, CD48, SLC39A14, TALDO1, HCLS1, ARPC1B, PSMA6, CCT5, UBD, ANXA1, RAB31, EEF1B2, TYROBP, LDHA, MMP1, IER3, RPL31, SNRPB2, DSE, RPL24, CSF2RB,
CYBA, BCL2A1, GTF3A, VIM, ASXL2, ACTR3, KARS1, RPL3, IL10RA, BASP1, CCL2, TRBC1, AQP9, RAB5IF, GCA, SERPINA1, ITGB2, TUBA1B, SERPINA3, SAT1, RPS9, CYTIP, SOD2, CHCHD2, LDHB,
SDCBP, SAMSN1, DNAJA1, GREM1, DDX5, GIMAP4, CXCL6, HLA-DRB1, VCAN, TMEM126B, HSPA6, HIF1A, CCR5, TOMM6, JAK1, MLIP, RPL34, SNHG32, RPL7A, PPIB, RPS3, CTSB, IFITM3, S100P, MORF4L2,
MTHFD2, HNRNPA1, IFITM2, CXCL8, MNDA, IFI30, PTPRC, TFPI2, RPS17, CSTA, CD3D, CD2, MYCBP2, BTN3A2, LAP3, RPL17, HSP90AA1, GSTO1, NOP10, HLA-DQA1, PGAM1, RAN, CCR1, BANK1, LCP1,
SF3B1, UXT, DYNLT1, CMTM6, ZNF146, RSRP1, ANXA5, S100A11, SPP1, HBA1, PTPRE, PPA1, IGKV4-1, FPR1, IGKC, PSMD4, LOC652493, VPS35, PSMB3, RPL11, SPCS2P4, MANF, MMP3, ANXA2, ADAR,
ACSL1, CCL3, EVI2B, TRAPPC8, HBB, DDX21, HSP90AB1, RPL35, LYN, BLOC1S5, HYOU1, HCK, LAMP3, DENND2D, RPL36A, XPO1, CLEC2B, EIF3D, TRIM22, FCGR2A, CEBPB, HSP90B1, FTH1, CD44, HSPA1A,
PTP4A2, IL1B, PDIA6, FXYD5, PFKFB3, DENND5A, ATP6V1G1, CTSL, HLA-DRB5, XIST, HECA, HLA-DRB4, SNRPG, PSME2, CEMIP, NACA, G0S2, IFI16, GLYR1, WDR82, DNTTIP2, AHR, TIMP1, HAUS2, NAP1L1,
LITAF, RPL38, NNMT, CHI3L1, LOC100507328, TXNL1, SERPINH1, CTR9, ENO1, COL4A1, LOC100133583, H2AC19, RAB13, ITGA5, CD14, GDI1, FCER1G, TCF7, HSPD1, IL7R, SELL, IRF8, RPL36AL, CCT8, RPL10A,
HSPA1B, CXCL1, CHI3L2, NOTCH2NLA, FCGR3B, GLRX, RAC2, OSBPL8, RPN2, LGALS1, GMFG, HSPH1, RPL13A, H3-3B, IGLL3P, FABP4, RAP1B, MMP9, CD83, LAPTM5, S100A12, NARS1, REG1B, COTL1, CHORDC1,
CTSH, HCAR3, TMSB10, PKM, MSN, CD55, RPL32, MMP12, FTH1P5, MAFB, SPG11, EIF4A1, NPIPB5, PEA15, IGKV3D-15, KHDC4, LTA4H, TMEM258, PARK7, TNFAIP8, IARS1, NCF2, RBM6, EIF4H, ALOX5AP,
NME1, FAU, MATR3, NAMPT, NSA2, POMP, SERPINE2, SRSF11, PI3, MMP10, SNRPD2, RPL13AP6, PLEK, XBP1, RPL27, U2AF1, HSPA8, S100A9, ATP1B3, RPS5, S100A8, BIRC3, ANP32B, GBP1, RPS14P3,
TGFBI, H2BC12, PSMD14, LY96, MRPL3, SRGN, S100A4, PHF11, IRAK1, REG1A, LILRB2, CCT4, UTP6, SSR4, MIR21, HSPA5, NPM1, RESF1, PTGES3, CCR7, PTGS2, CDK5RAP3, PFDN5, SLA, CLIC1,
VOPP1, CD53

Down-regulated or lower (298):
A2M, ACTA2, ACTB, ACTC1, ACTG1, ACTG2, ACTN4, ADAMDEC1, ADH1B, ADH1C, AEBP1, AGR2, AKR1B10, AKR1C3, ALDH1A1, ALDH2, ANPEP, ANXA4, AOC1, AOC3, APOLD1, APP, AQP8, ASS1, ATF3,
ATP1A1, ATP1B1, ATP5F1A, ATP5F1B, ATP5MC3, ATP5PB, B2M, BEX3, BTG2, C3, C7, CA12, CA2, CA4, CALR, CAMK2N1, CAPNS1, CAV1, CCL15-CCL14, CCL19, CCL21, CCN1, CCN2, CCNI, CD177,
CD24, CD69, CD74, CD81, CD9, CD99, CDH1, CDH17, CEACAM6, CEACAM7, CEBPD, CES2, CHP2, CHPT1, CIRBP, CITED2, CKB, CKMT1A, CLCA1, CLCA4, CLDN7, CLU, CNN1, COL1A1, COL1A2,
COL3A1, COL6A2, COX5A, COX5B, COX6C, COX8A, CR2, CRISPLD2, CSRP1, CST3, CTSA, CXADR, CXCL13, CXCL14, CXCR4, CYAT1, CYCS, DCN, DDAH1, DEFA5, DEFA6, DHRS11, DHRS9, DPT, DSG2,
DSP, DSTN, DUSP1, ECHS1, EEF1A1, EEF1A1P9, EEF2, EGR1, EPCAM, ETHE1, ETNK1, FABP1, FCGBP, FCGRT, FHL1, FLNA, FOS, FOSB, FRZB, FUCA1, FXYD3, GABARAP, GCNT3, GEM, GMDS,
GNG12, GOLM1, GPA33, GSTP1, GUCA2A, H1-0, HADHB, HEPH, HIGD1A, HIGD2A, HINT1, HLA-DPB1, HLA-DRB3, HMGB2, HMGCS2, HMGN2, HSD11B2, HSD17B2, HSPB8, ID3, IER2, IGFBP2, IGFBP3, IGL, IGLC7,
IGLV1-44, IGLV2-23, ILK, INAVA, INPP5A, ITM2B, ITM2C, JCHAIN, JUN, JUNB, JUND, KLF4, KLF5, KRT18, KRT19, KRT20, KRT8, LAPTM4A, LEFTY1, LGALS3, LGALS3BP, LGALS4, LIMA1, LOC100505584, LPP,
LTF, LUM, LYZ, MALL, MAOA, MEP1A, MGLL, MGP, MGST3, MS4A12, MT1E, MT1F, MT1G, MT1H, MT1HL1, MUC2, MXRA7, MYH11, MYL9, MYLK, MYO1D, NBL1, NBPF14, NDUFA1, NET1,
OLFML3, OPHN1, PABPC3, PCK1, PDLIM1, PEBP1, PFN1, PGM1, PLAC8, PLPP1, PLS1, PMP22, PNRC1, PROM1, PSME1, PTGDS, PTMA, PTMAP5, PTPRO, QARS, RAB25, RAC1, REG3A, RGS1, RGS5,
RHOB, RLIM, RPL23A, RPL36, RPL39, RPLP1, RPS15A, RPS2, RPS3A, RPS4Y1, RPS8, S100A6, SCD5, SDC4, SELENBP1, SELENOP, SELENOW, SERPING1, SFN, SIK1, SLC20A1, SLC25A5, SLC25A6, SLC26A2, SLC26A3,
SLC44A4, SMTN, SPARC, SPARCL1, SPINK4, SQOR, SRI, SUCLG1, SULT1A1, TAGLN, TCL1A, TDP2, TFF3, TMA7, TMEM176A, TMEM176B, TMEM59, TNFAIP3, TOB1, TPM1, TPT1, TRMT5, TSC22D1, TSC22D3, TSPAN1,
TSPAN13, TSPAN3, TSPAN6, TSPAN8, TST, TUBB3, TUBB4B, TXNIP, UBC, UGDH, UGT2B17, UQCR10, UQCR11, UQCRC1, UQCRC2, VCL, VDAC2, VPS51, YWHAQ, ZFAND5, ZFP36, ZFP36L2, ZG16

Set: Appendicitis C0003615 human GSE9579 sample 98
Study: GSE9579
